Organism: Homo sapiens
Source: Harmonizome dataset Tahoe Therapeutics Tahoe 100M Perturbation Atlas
Set type: drug perturbation
Association: gene-drug perturbation associations by differential expression of gene following drug perturbation
Measurement: gene expression by RNA-seq

Increased expression (100):
COL6A3 MYH9 IGFBP3 ERRFI1 LDHA FLNA SERPINE1 VEGFA HSP90AA1 RPL3 PHLDA1 APLP2 DPYSL2 PCBP2 HSP90AB1 APP ARRDC3 NCOR2 HDAC9 HNRNPC ENO1 TPM3 MAP4K4 CANX ERBIN
NPM1 HNRNPA1 PLEC ACTN1 IGFBP5 MSN YWHAG SRRM2 P4HA1 DDIT4 HSPA8 MANF CD99 SLC39A14 DNAJC5 PTPN12 ESYT2 KTN1 RBM25 HSPA9 AKAP12 RRBP1 NDRG1 COL6A1 ARID1B
RPL13A WAC MGAT5 AP2B1 MKI67 COPA MAP1B TPM2 SON ANKRD36C CTNND1 SHB RPS4X MCL1 ZNF638 HSPA1B RIGI SPTBN1 ZNF395 RPL37 SPTAN1 TRRAP TNRC6A GOLGB1 IQGAP1
CPNE1 YBX1 KLC1 YEATS2 RRM2 VPS72 RSAD2 ALK PDIA3 TNIP1 HYOU1 MYL6 SF3B1 VEZT SET DDX41 SPG7 PPP1R12A UACA SLC4A7 CARS1 JUN PABPC1 FOSL1 MACF1

Decreased expression (100):
HSPA5, TIMP3, TMSB10, VIM, LOX, GAPDH, COL1A2, TENT5A, F3, CDH13, FN1, TNS3, RAI14, CXCL8, ELL2, PSD3, KCNMA1, HLA-C, TMEM158, ZMYND8, GLIS3, PGK1, TFPI, COL6A2, SEMA5A,
ATP13A3, TPST1, VCL, SPARC, CA12, AHNAK, SPDYA, ITPR1, MARCHF6, MMAB, SLC25A37, COL1A1, CALU, HM13, CAV1, ERO1A, TTC3, TGFBI, COG5, UBE2H, IL6, HIP1, MT2A, SOD2, KAZN,
DNAH11, AP3B1, SOX5, SERPINE2, TFPI2, ROBO1, FBXO11, HLA-B, TRIO, RABGEF1, CLIP2, AUTS2, S100A6, APBB2, PTGS2, AFF4, CLIC4, RASAL2, ANKIB1, TMEM165, PID1, PRRC1, KMT2C, UBE2D3, SH3RF3,
GPR173, BIRC6, ABCA1, ANKHD1, AGO3, NAMPT, ROS1, TAS2R14, WSB1, FAM13A, PTPN14, GOLM2, PDIA5, PHF21A, IL6ST, RPL31, PAN3, LYST, RBMS1, CCM2, TRA2A, BNIP3L, RYK, PFKFB4, TRPC4AP

Gene list: Artesunate_SW 1088
Artesunate perturbation in SW 1088 cell line (Tahoe Therapeutics)
